Set: Pyridoxine (hydrochloride)_SW48
Species: Homo sapiens
Database: Harmonizome dataset Tahoe Therapeutics Tahoe 100M Perturbation Atlas
Description: Pyridoxine (hydrochloride) perturbation in SW48 cell line (Tahoe Therapeutics)
Set type: drug perturbation
Association: gene-drug perturbation associations by differential expression of gene following drug perturbation
Measurement: gene expression by RNA-seq

Increased expression (100):
- GAPDH (glyceraldehyde-3-phosphate dehydrogenase)
- EEF2 (eukaryotic translation elongation factor 2)
- EGFR (epidermal growth factor receptor)
- EMP1 (epithelial membrane protein 1)
- AHNAK (AHNAK nucleoprotein)
- ITGA2 (integrin subunit alpha 2)
- HSPA8 (heat shock protein family A (Hsp70) member 8)
- HMGA2 (high mobility group AT-hook 2)
- DSPP (dentin sialophosphoprotein)
- ATXN1 (ataxin 1)
- ANXA1 (annexin A1)
- IMMP2L (inner mitochondrial membrane peptidase subunit 2)
- AREG (amphiregulin)
- EZR (ezrin)
- YWHAZ (tyrosine 3-monooxygenase/tryptophan 5-monooxygenase activation protein zeta)
- HSP90AA1 (heat shock protein 90 alpha family class A member 1)
- ACTG1 (actin gamma 1)
- NAALADL2 (N-acetylated alpha-linked acidic dipeptidase like 2)
- FAT1 (FAT atypical cadherin 1)
- DCBLD2 (discoidin, CUB and LCCL domain containing 2)
- VMP1 (vacuole membrane protein 1)
- SRRM2 (serine/arginine repetitive matrix 2)
- FLNA (filamin A)
- HILPDA (hypoxia inducible lipid droplet associated)
- SERPINB1 (serpin family B member 1)
- SYNE2 (spectrin repeat containing nuclear envelope protein 2)
- CTSB (cathepsin B)
- NCEH1 (neutral cholesterol ester hydrolase 1)
- PRKDC (protein kinase, DNA-activated, catalytic subunit)
- BIRC3 (baculoviral IAP repeat containing 3)
- ANXA2 (annexin A2)
- RPL3 (ribosomal protein L3)
- PPP3CA (protein phosphatase 3 catalytic subunit alpha)
- AXIN2 (axin 2)
- SEPTIN9 (septin 9)
- UBC (ubiquitin C)
- ENO1 (enolase 1)
- LOC102724023 (glutamine amidotransferase class 1 domain containing 3B)
- LAMA4 (laminin subunit alpha 4)
- CPOX (coproporphyrinogen oxidase)
- LAMC2 (laminin subunit gamma 2)
- TMSB10 (thymosin beta 10)
- FOS (Fos proto-oncogene, AP-1 transcription factor subunit)
- TOP2A (DNA topoisomerase II alpha)
- ITGB1 (integrin subunit beta 1)
- SGMS2 (sphingomyelin synthase 2)
- OXR1 (oxidation resistance 1)
- RPS6 (ribosomal protein S6)
- HOMER1 (homer scaffold protein 1)
- RAD51B (RAD51 paralog B)
- NR4A2 (nuclear receptor subfamily 4 group A member 2)
- ERO1A (endoplasmic reticulum oxidoreductase 1 alpha)
- ARHGAP42 (Rho GTPase activating protein 42)
- CD9 (CD9 molecule)
- PPFIBP1 (PPFIB scaffold protein 1)
- SLTM (SAFB like transcription modulator)
- NR4A3 (nuclear receptor subfamily 4 group A member 3)
- EFNB2 (ephrin B2)
- PDE4B (phosphodiesterase 4B)
- ITGA6 (integrin subunit alpha 6)
- MACF1 (microtubule actin crosslinking factor 1)
- FBXL17 (F-box and leucine rich repeat protein 17)
- EEF1A1 (eukaryotic translation elongation factor 1 alpha 1)
- FHL2 (four and a half LIM domains 2)
- RPL32 (ribosomal protein L32)
- CD36 (CD36 molecule (CD36 blood group))
- MACROD2 (mono-ADP ribosylhydrolase 2)
- HSP90AB1 (heat shock protein 90 alpha family class B member 1)
- DYNC1H1 (dynein cytoplasmic 1 heavy chain 1)
- ZBTB20 (zinc finger and BTB domain containing 20)
- KITLG (KIT ligand)
- JUN (Jun proto-oncogene, AP-1 transcription factor subunit)
- PLCB1 (phospholipase C beta 1)
- MKI67 (marker of proliferation Ki-67)
- EPHA2 (EPH receptor A2)
- TGFBR2 (transforming growth factor beta receptor 2)
- OSBPL10 (oxysterol binding protein like 10)
- SPRED2 (sprouty related EVH1 domain containing 2)
- SMAD3 (SMAD family member 3)
- MAN1A1 (mannosidase alpha class 1A member 1)
- USP9X (ubiquitin specific peptidase 9 X-linked)
- MPP2 (MAGUK p55 scaffold protein 2)
- DPY19L1 (dpy-19 like C-mannosyltransferase 1)
- PARD3B (par-3 family cell polarity regulator beta)
- TXNIP (thioredoxin interacting protein)
- SPTAN1 (spectrin alpha, non-erythrocytic 1)
- ABR (ABR activator of RhoGEF and GTPase)
- RABGAP1L (RAB GTPase activating protein 1 like)
- RPLP2 (ribosomal protein lateral stalk subunit P2)
- ITPKC (inositol-trisphosphate 3-kinase C)
- RPS27A (ribosomal protein S27a)
- MBNL1 (muscleblind like splicing regulator 1)
- YAP1 (Yes1 associated transcriptional regulator)
- SFTPA2 (surfactant protein A2)
- ASPM (assembly factor for spindle microtubules)
- RPS8 (ribosomal protein S8)
- SPTBN1 (spectrin beta, non-erythrocytic 1)
- WWOX (WW domain containing oxidoreductase)
- ARL15 (ARF like GTPase 15)
- BBS9 (Bardet-Biedl syndrome 9)

Decreased expression (100):
CD55 FRAS1 GOLGA4 HSPA5 MGAT5 COG5 AGAP1 NBAS SCFD1 RPS24 PPP2R2A MARK3 LMO7 TOP1 GPRC5A TXNRD1 MTHFD1L KLF5 OSBPL3 GBE1 PDIA5 ZBTB7C CDK13 FERMT1 IARS1
RBM25 ZMYM2 MDM2 FNDC3B SEC24D ZCCHC7 NDRG1 SEC31A PAN3 PTPN12 BBX GARS1 NCOR2 FYN PTK2 RABGEF1 NFXL1 RPS6KA5 SND1 LRPPRC RPL35A SMARCC1 BIRC6 GRB10 RCOR1
TJP1 TAF1D ESYT2 PRRC2B CDC42BPB LCORL RAB10 KDM4B CNOT2 WARS1 BRWD1 FNDC3A TET3 GPC5 STK39 STRN3 DENND1A AVL9 CALU COG6 ANKRD10 MON2 MAP4 HM13 TBC1D22A
RAB7A SLC7A11 STT3B RAP1B RPS21 ARHGAP32 XYLT1 VTI1A UBE3C TMEM39A LAMB3 SEC63 NCOR1 RBM39 SERINC5 RREB1 ZC3H11A MAP4K5 LRP8 RBPJ PTBP2 PCNX1 TAS2R14 RFX7 PPP2R5C
